Organism: Mus musculus
Source: Enrichr library RNAseq Automatic GEO Signatures Mouse
Set type: genes differentially expressed between conditions of a GEO RNA-seq study

Up-regulated or higher (250):
Clip2, Cdhr2, Il33, Hid1, Kif5c, P2rx7, Elapor1, Flt4, Ipcef1, Sirpa, Aebp1, Abhd2, Col4a4, Adm2, Lpar2, Snhg16, Cdca7l, Prmt2ip, Msantd3, Tagln2, 2410002F23Rik, Cyb5r1, Neto1, Pdlim7, Glipr2,
Scn1b, Cacna1b, Jcad, Cdh5, Unc5b, Cbr3, Gm10039, Klrb1b, Tc2n, Gm10689, Cd93, Cd9, Gm13677, Gm8927, Pea15a, Serpina12, Gm4335, Apoc2, Krt5, Scn8a, Kcnj2, Vasp, St6galnac4, Tmem38b, Mfge8,
Mmp13, Naip2, Arhgef2, Slc66a3, Noxa1, Rps18-ps3, Grcc10, Gpc3, Clmp, GM20721, Slc39a4, Tgfb1, Mep1b, Tafa2, Ddr1, Phlda3, Tnfsf13, Itga2, Nrg1, Akr1c18, Npdc1, Lama5, Sstr2, Itga6, Fst,
Inhbb, Apobec3, Igfbp1, Kcnj8, Cstb, Pfkp, Scd2, Esam, H3c11, Anxa13, Mcam, Lratd2, Selenon, Anxa2, Pcdh17, Hes7, Pkm, Myadm, Mthfd1l, S1pr3, Adcy1, Tnfrsf12a, Itih5, RP24-560O24.2, Miox,
Npc1l1, Dab1, Gprc5b, Rhoc, Mtrnr2l7, Cyp2a4, Gm10123, Plaur, Tmem229a, Tekt5, Apela, Kbtbd13, Btg2, Il1rn, Miga1, Gm43743, Esm1, C1qtnf6, Arnt2, Ces2g, Tspan8, Gm10146, Casp12, Igsf8, Rogdi,
Drc1, Lipn, Rnf225, Ehd2, Mmp14, Golm1, Ccdc120, Rras, Ero1a, Nipal1, Cdkn2b, Cerk, Cd74, Sgsm1, Cd63, Prom1, Kcp, Kctd12, Ppp1r18, S100a11, Gldn, Robo4, Tpra1, Gm13268, Gm5967,
Nrarp, F11r, Mtmr11, Irx3, Btbd17, Elfn2, Cd14, Tmem54, Cybb, Dusp4, Pgd, Creb5, Nqo1, Rbx1-ps, Macir, H3c10, Abi2, Trp53i11, Igdcc4, Shc2, Sh3pxd2b, Tubb2a, Pak1, Nid1, Tlr1,
Psat1, Sox18, Bmp8b, Sema6b, Gm6463, Pygb, Foxp4, Mest, Nxn, Itga3, Dpep2, Slc35f5, Meltf, Cdkn1a, Micall2, Ier3, Tcf24, G6pdx, Rragd, Cdk2ap2, Ly6d, Ngf, Dnah14, Tbc1d31, Cldn1,
Osmr, Arhgap22, Sack1a, Tuba1a, Cxcr4, Utp14b, Nfe2, Apom, Lpl, Entpd2, Rasal1, Zfas1, Lepr, Tnfrsf21, Gm5621, Vim, Sytl5, Plxna3, Elf3, Slc48a1, Trex2, Slpi, Erich4, Med23, Ucp2,
Gpx3, Elovl7, Ptpre, Neurl1a, Adcy2, Slc35c1, Gpi1, Sparc, Slc7a7, Fmnl3, Glis3, Slc41a3, Dnajc10, Pold4, Top2a, Cpe, B4galt6, Psrc1, Mrpl52, Plat, Ptgr1, Btc, Hacd2, Tnfrsf10b, Fgl2

Down-regulated or lower (250):
Ptprd, Csrp3, Ptgr2, Sec14l2, Aldh1a7, Dhdh, Slc25a15, Cth, Cyp2c29, Otc, Lhpp, Etfdh, Pdp2, Cpox, Acads, Slc1a2, Acaa1a, Kcnk5, Mtmr4, Csrp2, Pank1, Bag4, Xdh, Sord, Pex11g, Deptor,
Sepsecs, Mbl1, Pah, Ugt2b1, Nudt12, Dhrs7l, Ca3, Auh, Ces1c, Mlycd, Suclg2, Homer2, Ca5a, B3gnt8, Arrdc3, Nars2, Oplah, Gfm2, Cyp2c50, Gas2, Hpd, Agxt2, Tdo2, Hsd17b4, Crot,
Wdtc1, Aass, Hectd3, Rdh16, Pex6, Dcxr, Ahr, Tprkb, Rapgef4, Cmah, Zkscan3, Coq9, Pck1, Ireb2, Plekhb1, Slc25a20, Pdpr, Aldh8a1, Suox, Mup9, Usp2, Acsl1, Mpv17l, Eci2, Prodh,
Hsd3b7, Ulk2, Akr1c14, Mmut, Hacl1, Myo6, Ptk2b, Pon1, Gatd3a, Hpgd, Slc38a4, Ndrg2, Aldh6a1, Retsat, Abhd18, Pccb, Ndufv1, Ldhd, Sardh, Slc25a13, Gpcpd1, Cox7c-ps1, Slc27a5, Acad11, Vwa8,
Ivd, Cyp2f2, Igfals, Cyp2c37, Tat, Fn3k, Clmn, Hibadh, Ap3m1-ps, Dlec1, Ugt2a3, Aifm1, Cyp2e1, Cyp27a1, Fam107b, Ces1g, Selenoo, Asl, Akr1c19, Brap, Ephx2, Il1rap, Aars1, L2hgdh, Slc2a2,
Smarce1-ps1, Nr1h4, Aox3, Nfix, Narf, Slc16a10, Lonp2, Tbx3, Mtx3, Hagh, Cyp3a25, Abhd15, Acadsb, Ppm1k, Gphn, Cul4a, Oat, Acad8, Klkb1, Cat, Bhmt, Slco1b2, Acss3, Dpys, Gpx1,
Chd3, Slc27a2, Serpine2, Cmbl, Ddc, Cpt2, Abat, Agmat, Pus10, Dhrs4, Acsm5, Hsd3b2, Phyh, Mcm10, Exph5, Npr2, Zfp871, Gpat4, Amy1, Sec14l4, N4bp2, Upp2, Tmem243, Cyp2j5, Acat3,
Lect2, Gcdh, Mthfd1, Ces1b, Slc25a21, Ass1, Abcb4, Dlst, Nipsnap1, Shpk, Glo1, Tysnd1, Adh4, Cyp7a1, Acadvl, Cyp2c54, Aldh1a1, Amacr, Atp11c, Ahcy, Dpyd, Gna12, Acsm1, Mccc2, Sdha,
Gnmt, Stard7, Slco2b1, Slc22a30, Ranbp10, Mdh1, Gne, Haao, Sod2, Acox1, Acadm, Hbs1l, Paics, Hoga1, Atosa, Cyp4f14, Bckdha, Alas2, Dmgdh, Mccc1, Ddi2, Aldh7a1, Abcb11, Clcn2, Slc47a1,
Rgn, Ttc39c, Aldh5a1, Angptl4, Mfn2, Zfp445, Baat, Iqgap2, Serpina3l-ps, Acaa1b, Apol7a, Cyp8b1, Isoc2a, Akr1d1, Aqp9, Upb1, Pbld2, Lrtm1, Pde4dip, Cyp1a2, Glt1d1, Hebp1, Lipc, Gm28635

Set: Translation Checkpoint Therapeutic Targeting GSE105147 1
Study: GSE105147
